LJP005 MCF10A 3H-geldanamycin-0.37
Homo sapiens, Enrichr library LINCS L1000 Chem Pert

Set type: genes differentially expressed after treatment with a drug or compound
Resource: https://clue.io/

Up-regulated or higher (90):
ACSL3 ARHGEF2 ASAH1 BAG3 C1orf115 CACYBP CASP7 CD99 CDK2AP2 CFB CHORDC1 COL5A2 CPS1 CRELD2 DDIT3 DHCR7 DNAJB1 DNAJB2 DNAJB9 DPYSL2 EDEM1 EIF2AK3 FADS1 FADS2 FOLR1
FXR1 GDPD5 GUSBP11 H2BC8 HERPUD1 HLA-DQA1 HLA-DQB1 HMGCS1 HSP90B1 HSPA1A HSPA5 HSPA6 HSPA8 HSPB1 HSPH1 HYOU1 IER5 IGHD IGHM IGKC IGKV1-5 IGKV3-20 IGKV4-1 IGL IGLJ3
IGLL3P IGLV1-40 IGLV2-23 IGLV3-19 JCHAIN KDELR3 LIMCH1 MALT1 MANF ME1 MLF1 MLLT11 MZB1 NEAT1 NUCB2 P4HA2 PAPSS2 PDIA3 PDIA4 PIR POU2AF1 PRAME PTP4A2 QPRT RAD9A
RPS11 SCUBE2 SDF2L1 SEC22B SERPINH1 SLC35B1 SLC7A11 SULT1A1 TCEAL9 TMEM97 TPSAB1 TPSB2 TUBA1A UBE2C UCP2

Down-regulated or lower (85):
ALDH1A3 SOX11 SERPINE1 CEACAM1 TFPI2 TNC ID4 SORL1 DMD SFRP1 NKG7 ABCA8 HES1 SATB1 TPM2 CEBPD HMGA2 ZFP36L2 TGFBR2 FOSL1 EREG ANGPTL4 HAS2 RCAN1 DUSP5
CCN1 NFKBIA ZFP36 ADORA2B S100A8 LEPR AOX1 IGF2BP3 ELK3 TSC22D3 AREG TIPARP RARRES2 CSTA PDGFA RNF128 MIOS ADM FEZ1 EGR3 TAGLN EPHA2 DDIT4 RGS17 NFIB
PLN APOLD1 AK4 PLAT GBP1 DEPP1 CD59 ZEB2 CHRDL1 TACSTD2 FLRT2 UBE2E3 ITGA6 C1orf116 EGR1 NID1 PGAM1 PXDN IFI16 IER3 MYC F2RL1 AKAP12 KCTD12 IGFBP7
FRZB HBB EHD3 CRYBG1 PHLDA1 NOP16 ADRB2 DUSP4 CD24 DUSP6
